Set: PPP6C
Species: Homo sapiens
Database: Harmonizome dataset LINCS L1000 CMAP CRISPR Knockout Consensus Signatures
Description: protein phosphatase 6, catalytic subunit. This gene encodes the catalytic subunit of protein phosphatase, a component of a signaling pathway regulating cell cycle progression. Splice variants encoding different protein isoforms exist. The pseudogene of this gene is located on chromosome X. [provided by RefSeq, Jul 2008] (NCBI Entrez Gene Database, 5537)
Link: https://ncbi.nlm.nih.gov/gene/5537
Set type: gene perturbation
Association: gene-gene associations by differential expression of gene A following perturbation of gene B
Measurement: gene expression by L1000 assay

Increased expression (249):
INSIG1 CXCL9 PCP4 TMEM158 NRGN POLE2 CD2 MMP9 MAD2L1 ITGAE TSPAN4 DPYD CD48 FST ADAMDEC1 CD8A HS2ST1 PLOD2 CHI3L1 DCK GZMK JCHAIN CCNA2 LSM2 NIPSNAP2
TMEM14B TMEM106C CCL5 ITGB3BP LGALS2 COMMD8 NPM3 SAMSN1 SLC16A1 PPP3CB RPA3 FCN1 CCR5 FAM162A DLGAP5 NUSAP1 SEC23A LYZ COPS4 CLEC10A THAP12 PCLAF KLRB1 RBX1 FGL2
CHKB OLFM4 ENC1 PTGER3 MDFIC IL2RB TMX1 DCXR PSRC1 GZMA SLC6A8 CCNB2 LYN NMU KIF20A RANBP1 DEK PRKCB CXCL10 LTF TXNDC9 TMEM126B ATF1 CLCA1 PLBD1
PRKAR2B SSX2IP RPS4Y1 NKG7 APOBEC3G ARFGAP3 MMP12 SELENOF CDC42 PGAM1 GINS1 SH3BGRL RNASE6 RGS4 MAT2B APOC1 SPTSSA CDCA4 IGSF6 EVI2A ATP6V1D NUDT11 CNN3 BIRC5 NDUFA5
PKIA HADHA PTTG1 ENO2 ELOVL6 ACTL6A MRPL13 FGR CRYL1 SRP9 LMNB1 GLO1 GTPBP8 GTF2A2 CAPZA2 CD9 MNDA HNMT CDK1 PPA2 EFEMP1 NDUFA6 KYAT3 PLA2G4A RACGAP1
MCM6 BTBD2 FCER1G GZMB DEFA4 MEIS2 POLR2L SCD CST7 TSPAN6 LST1 CSRP3 XCL1 TIPRL IL10RA SREBF1 TCEAL9 HMGN4 LRRC40 CCKBR GNG10 OIP5 RMI1 C1orf174 HMGB2
CLEC7A NEK2 PLN FADS1 CD200 TPSAB1 EEF1E1 EREG NSL1 RBM3 TMEM38B ALDH3A2 PTGS2 IKZF1 IL7 TMEM14A CDKN3 GBP1 SIVA1 CTSH LTBP1 LSM5 DNAJA3 GSAP CD3D
CKS2 HPRT1 APOBEC3B ADAM9 PRKACB SLAMF8 PSMA2 IL7R CEBPA LAIR2 THBS1 MGAT2 CD52 TMSB15A SLC37A4 ZDHHC4 RXRA BCL11B ACADM NUCKS1 ZCCHC10 CSF2RB CREBL2 ALG6 NREP
RNF130 RSBN1 PIMREG S100A9 CKAP2 EFNB3 UBE2V2 CD27 TSPOAP1 CRYM RSL24D1 AK4 TNFAIP8 ZWINT BIN2 SLC25A24 PLA2G7 GGH MCTP1 PRDX3 MYBL1 ANKRD49 HDAC2 RNASE2 MPC2
SELENBP1 MCUB SNRPG BCL2A1 NDUFA7 RAPSN HMGCR CXCL11 GZMH CHIT1 NTS LBR CDC42EP3 NUP160 RAB33A MS4A1 AMD1 NOL11 SNX7 GPR88 NDUFB5 CD84 TFEC NUP54

Decreased expression (249):
SSBP2, HSPA1A, IFI27, AQP3, CDKN1A, ASS1, SPRED2, HMOX1, ECM1, AKR1C2, S100P, MGLL, ATF3, MX1, TCTA, GNAI1, AKR1C1, TCIM, CRYAB, RRAGD, GPRC5A, TENT5A, HSPB8, SERPINA5, DEFB1,
KLF6, MAP7, ZMAT3, AKR1B10, CCN2, TNFRSF10B, DST, SCGB2A2, MTUS1, CSRP2, BHLHE41, IER5, ABLIM1, CXCL5, ITPRID2, TRIM29, MVP, SLC7A11, PCDH9, SLPI, CLDN10, RRAD, TM4SF1, SIK1, TSPAN8,
GPM6B, RFTN1, RBMS1, PLLP, CLIC5, TUBB2B, PROM1, RET, PPP1R15A, EEF1A2, LAMC2, RELB, EGR1, XIC, LMCD1, NEBL, VCL, KLK10, ISG15, HOMER1, RCAN1, JAK1, MAGEA3, DYNLL1, CXCL8,
XPO7, ABHD4, SLC2A1, NRCAM, CLIP2, DNAJC12, KLK6, LAMP1, PSMD4, CDIPT, MSN, AHNAK2, PELI1, CLU, PERP, QPRT, CHAC1, GOLGA8H, ASAP2, MCL1, UBA1, DHRS2, UBAP2, HSP90AB1, FHL2,
PBX3, TRIM16, GAREM1, MALT1, TACSTD2, AQP1, CLTB, TNIP1, SASH1, KRT17, MBNL2, MAST4, ECPAS, GALNT7, PLAAT3, P4HA2, RRP12, IFIT1, ADAMTS5, IGLL1, TAP1, IRF7, MID1, MFAP3L, DNAJC6,
CYB5R2, TNFAIP3, KYNU, FBLN5, LAMA3, LYPD3, IFIT3, ISG20, IFI44L, UCHL1, KAZN, GSTP1, OAS3, LGALS3BP, GABARAPL1, COBL, SEMA5A, GRIA2, FLRT3, MEIS1, ADGRG2, S100A11, LMO2, BUD23, AKAP12,
SLC1A1, CRISPLD2, SEL1L3, OLFML2A, PRKD2, VLDLR, POLDIP2, HSPA2, HSPA6, HDLBP, ACAA1, CCND3, MATN2, PABPC4, TACC2, EIF6, RNASET2, MAP1A, GARRE1, TTC39A, COG7, DNAJC2, BAG1, MAP4K4, BAG3,
SPRY4, GNAS, IFI6, TMEM100, LHFPL6, OXTR, TIMP4, DOCK9, DNAJB2, CHST11, TNNC1, WIPI1, UBR4, FAM107A, ETS2, LAMA2, AKR1C3, OSBPL9, RAPGEF2, IGF1R, SRPX, SCGB2A1, ZYX, LAMB3, COL14A1,
IRS2, SCEL, RABEP2, TNFRSF1A, DYNC1H1, KCNJ16, RRAGA, SMAD3, ITIH5, VWF, IGF2R, LRP4, KLF4, ATP6AP1, APOLD1, MAP1LC3B, NKX2-2, TIPARP, MAGEA1, TPPP3, NPIPB3, RABAC1, INAVA, NFKBIA, CDR2L,
SETD5, PDK4, SPR, TFF1, IGF2BP2, KRT14, PSCA, VPREB1, CHMP2A, GAB2, BAZ2B, ALDH5A1, TFPI2, KLK11, PLK2, PODXL, COL9A3, NEFH, TUFT1, ACTA2, QPCT, KANK1, UBE4A, FA2H
